Gene set: GSE147876,GSE147877 2 V 1 ENZALUTAMIDE HUMAN
Species: Homo sapiens
Database: Enrichr library RummaGEO DrugPerturbations 2025
Study: GSE147876, GSE147877
Set type: genes differentially expressed after treatment with a drug or compound
Resource: https://rummageo.com/

Up-regulated or higher (1170):
NSG1 CHORDC1 PRKAR1B CSPG5 RALB CCDC77 FEM1B CSMD1 UBR5 SLC4A8 SYNGAP1 TUB NSD3 ATAD3C PCDHB11 NKTR MDN1 VPS13A TMEM183A DCP1A TMEM106B SELENON CSNK1G1 NRSN2 ZIC2
PRKAR2B CETN2 HOXA13 NEURL1B E2F8 MRPL18 ZNF280D HYDIN RAI14 PCDHGA5 MCM8 ARHGAP19 ASTN1 DNAJC13 ZMYM1 PCSK5 MAP4K5 TXNIP ZNF300 CLHC1 TMTC1 NOVA1 ACADM SMARCD3 DARS2
ZNF302 SYT4 RHBDD1 ASPH FAM237B CTSZ ZC4H2 TTC5 HSPA12A SLF2 PNISR NRXN3 RGS17 PTBP2 ESF1 GALNT3 ERMARD TMED7-TICAM2 QSER1 NPIPB5 C3orf38 CCDC169-SOHLH2 PAAF1 ZYG11B PALM2AKAP2
PLXDC2 PMPCB DZIP3 CEP97 SESN3 PCDHGA6 LZIC GPR161 BDP1 REXO5 IFIT5 WDR17 DMTF1 MTR HRK OSGEP BAMBI HSF2 TTC29 NUCKS1 BCL2 PITX2 RTL5 BLTP3B PBX1
LARS2 GOLM2 ZNF260 RAB33B PRRT2 C17orf75 CFAP20DC MTFR1 AIF1L NCSTN NDRG2 KLHL12 PRPF3 TULP4 RICTOR RAPH1 LATS1 TTC17 IPO9 STAC P3H3 SERINC5 ADGRV1 SSBP2 UBE2J1
LRRN1 SEC63 UROS MATN2 SGO1 PUM1 C5orf15 ATP9A CATSPER2 ZNF738 DCBLD1 PBRM1 CCDC91 DSC3 TRPM7 UGDH CFAP68 USF3 TAF7 VAMP7 OGT ZNF717 TRAPPC6B SUCLG2 VPS45
GPR160 PUM2 TCERG1L PDHB CACYBP F2R ALCAM FAM169A NRAS THUMPD3 ZFP62 DYRK3 SSTR5 ZNF671 USP11 CACNA1D KMT2C MATR3 THADA SETX PRKCQ RBM23 ZNF318 TCTN1 OR5A2
ZNF883 RBL1 MANEA CELF4 RHOQ DDX53 DYNC2I2 CENPV ANP32E SUPT7L LRRTM4 RAD17 SGCB SF3B1 RAB3IP ABHD4 ZNF676 ZNF844 PTGFR IFT172 TSPYL4 HIP1 DDX6 FAM184A G3BP1
ZNF621 ALDH2 LRP6 RASSF3 S100P IGSF9 PXK CNST NBEAL1 LAPTM4B RGS9BP ZNF184 CEP85L TRDMT1 TRNT1 DMXL2 CCSAP IAH1 PCDHB2 PDCD6IP NUDT11 MGST1 FBXL4 SMC4 RMP64
C17orf58 RNF115 PCMTD1 WDHD1 PLCH1 SLC36A1 OXSR1 HECA DIPK1B CCN3 REV3L IFT81 GULP1 ANKEF1 NPTX2 NEK7 ZMAT1 GDAP1 ACAA2 ZNF519 HTRA1 SPTBN1 NECTIN3 ZNF492 ZNF354C
ACSL6 BEND4 SVIL LEF1 BICD1 ATP6AP2 SLC18B1 PEX19 RYR3 AGO4 EEF1B2 CDK14 ACTR2 OGFRL1 ZNF292 POU2F1 PTK2 RIMKLA TRIM47 NFASC CASP8AP2 SAMD5 RFLNB GCNT1 LMNB2
LCLAT1 COLEC11 KANSL1 MIPOL1 LRP8 ACTR6 GTF2E1 PHF10 NUF2 GLDC USP47 PELI2 MSH6 DENND6A ZDHHC2 UFL1 WDR6 ACVR2B TCEA1 FBXO4 PHLDB1 EPCAM ZBTB44 SCARA3 TCTN2
PCYOX1 UPF2 TMEM229B SEL1L CDC42BPA ITGA6 PRTG CCP110 CHRDL1 RELN NIPSNAP3A SUCO HELLS SLC27A3 PUS7L BEX5 MFSD6 CLCN6 KHNYN ARHGAP30 CNTN5 NR1D2 ARMCX4 MAFG LRRC39
MGAT5 COLEC12 POTEC DPH3 CELSR2 RBBP5 SHPRH TRHDE IDS ZBBX TUBA1A BCHE NEDD9 DUSP4 PTCD3 GABRA5 FUBP1 MPDU1 RPS4Y1 ENC1 TIAM2 BMP7 VASH2 RCCD1 LIFR
ZBTB18 LPGAT1 PDE6D WEE1 EIF4E3 SP140L TENM2 ENO2 ADAM10 ST6GAL1 MTRES1 KLHL42 LIN7A CDC7 PPIH HAUS3 WDPCP RAD54L2 CKMT1A NAA20 BAZ2B RSPO4 SALL2 ZMYM6 RAB11FIP2
METTL6 USP30 ANKRD36C LRP11 CKAP2L SRGAP2B COX20 TMEM260 MED12L TMED8 MED23 PCDHB5 DNAH1 MTX3 PRAMEF12 SP3 NFAT5 NFKBIZ SATB2 ZC3H6 KIF24 ANKRD6 DIAPH2 SLC6A20 CACNB2
VSIG10 PRPF38B SPDYE10 SPIN4 FCHSD2 SIPA1L2 SORBS1 PRMT5 PEDS1 GAGE12G PHYH RPL22 MSH5 KDM3B ABLIM1 NREP GNPAT TTC31 GARNL3 DNAH2 CARD16 PRIMA1 FANCL NTN1 FRMPD3
SRD5A3 PPP3CB SLC10A4 CFAP126 PCLO TAOK1 DLG1 SPG11 SBF2 PPP2R3B TTC13 GRIK5 ZNF334 STAMBPL1 BMERB1 CREBZF PRAC1 GAGE12F SESTD1 OOSP1 REEP1 MARK1 CEP43 FAM149A FUCA2
AGXT OXCT1 FAM131C TARBP1 MSI2 DNAH10 RPRD2 SNX27 TGOLN2 HPRT1 TNFAIP2 ECHDC1 RSPH3 CRIM1 HDAC2 GEN1 DDHD2 CACHD1 ABCA1 NANP ABCA3 TTC6 PPP1R12B AREG WDR76
NCOA7 NBPF15 SYT15B MTBP MTHFD2 GPR137C UGP2 KLHL23 CEP170 CPNE4 MMS22L CEP41 IQGAP3 GNPDA2 SLITRK3 WNT5A MARCKS EME1 C1QTNF3 DTL BCKDHB IKZF4 MIA3 ZNF664 FBXO15
CKS1B GSDME SENP1 IRX6 KLF11 RFWD3 SYNM ZNF197 ZNF665 DENND10 ZNF727 PIK3C2B RESF1 TBC1D19 SLC1A3 ARHGEF40 CEP126 ASAP2 BKGD SFMBT1 SLC16A9 NSFL1C DENND2B DNAH14 PNPT1
SDK2 STAT5B RABGAP1L SMG1 ADIPOR1 NTPCR ZNF445 IGFBP2 VCX3A NCOA2 ZC2HC1A KCNH2 THEM4 MAP3K7 TDRKH MPV17L IFT122 NPEPPS HEXA USP45 BROX NR2C2 LYRM2 ARNT2 GKN1
PCDHGA7 LYST KSR2 SH3PXD2B PI4K2B NAP1L1 LRATD1 LSM11 CHML ICA1L MLH3 ZNF560 TRMT13 STXBP5 AHCTF1 DLX1 KDM6A ZNF518B ATRAID CACNA2D2 TSEN15 RNF24 SOD2 ADSS2 PIP5K1A
GNAL SEPTIN3 SENP7 PLP2 KLHL3 CEP350 FLRT2 CKMT1B LRRCC1 TRNP1 CLEC2D ZKSCAN2 SEMA3F CHPT1 OCIAD1 ADAM23 SERPINI1 HEATR1 TTLL6 COX7A2L TRIM45 SSH1 ABHD14A PHIP VAMP2
EIF3E NQO1 TLR5 ROBO1 ERMP1 PEX2 SANBR SDC2 NF1 NAV1 TBX20 CFAP69 GANAB CCDC74B SH3PXD2A USP37 LRRC4C SUCLG1 ATP7A BMAL2 ZDBF2 CFAP70 SNX3 LIX1L CFL2
LPP KIF20B PCDHAC2 TOP2A LNX1 RNF169 SUZ12 CPEB4 PCED1B CFAP44 APH1A XPO7 TLN2 MAP4K3 SULF2 TUT4 TMX4 VIRMA BEND3 SLC4A4 ARB2A CHD1L OR52K1 KIFAP3 KAT2B
SMAD3 STON2 ZMYM2 YY1AP1 C5orf34 INO80D TAF9B LGI2 GABBR1 SH2D3A CEP57L1 TUBB4A PCDH17 SKA2 NUP133 PDE4D BARD1 RASEF ZNF107 COL27A1 CRYZ BRAF TSHZ3 MAST4 FBXO30
ZKSCAN8 MORN4 POLK HERC1 ZNF638 PRIM1 C14orf93 CUX2 TRA2B TBC1D5 TMEM8B ZBTB33 SERAC1 FERMT2 SERPINE2 ALMS1 TADA2A ADAM15 DENND4B CCZ1B MMP12 ACKR3 MYRIP TOX4 ERBIN
TESMIN PPP4R3B PARVA LDLR ZNF41 ABCB10 SOS1 PRKX CPE COL12A1 ADD2 ZNF514 ROCK2 RAB6B INTS3 PDSS2 GHITM RASSF8 PHC1 ZMYND11 GPC4 GPR63 SNX5 MIS12 ZNF250
BMP8B VAV3 RERG PRKAA2 ZBTB11 CLMN SMAP1 CDCA7L VCX NUP107 TBL1XR1 RAB30 ACP3 MIER3 CTSL PRKAB2 ZDHHC23 TIPRL PCDHGB4 NHLRC2 ZNF502 INTS2 POLR3F TP53I11 OBSCN
CYP46A1 UBP1 GKAP1 TSPAN3 LHX4 FYN USP34 CEP57 SP4 C2orf72 BCLAF1 POGZ FAXC CADM2 GDNF C2orf69 TIMP3 WDR27 FUZ SETDB1 CAMKK1 ZNF441 CENPC ADGRA3 TCP11L1
CSNK2A2 GCLM OPRK1 PDIA6 EPRS1 FBXL17 LRRC8D DUSP12 PCDHGB5 TMEM179 CNOT10 IGFBP3 MSI1 RYBP DSEL LARS1 FAM20B ZNF891 PIGK TUBE1 ALG10B PTGR2 ZNF84 NHLRC1 ZDHHC3
ATP1B1 GBA1 ABCC8 ZBTB37 CBLN2 MEX3A RETREG1 PPP2R2C CHRNA3 KDM7A C12orf75 FBXL7 ACADSB LUZP2 STXBP1 PKNOX2 JAG1 PKN2 ZNF772 NLGN2 NRXN2 PCK2 NAALAD2 CCDC15 KCNG1
PRKD1 B3GAT1 MCC RAB27A HLTF WNK3 USP40 ZBED6 PLEKHA2 GRK5 OPHN1 LMBRD2 SOX11 MAGEA10 AFDN TCP1 SOBP PCDHB13 ATRN ZNF354A ZNF148 CCNG1 DPYSL5 SCCPDH GSTA1
NAA11 CST3 RTN4RL1 ZNF595 MTA3 MGME1 EPM2AIP1 ARHGEF17 SNCG ARHGEF12 CHST3 NEK4 ALDH7A1 MYO9A SUSD4 LIN9 SNRK SFRP1 CBX5 IPO7 RNGTT EXO1 MARCHF1 AHI1 PAX1
PCDHGA10 SYTL2 PRNP KHDC4 WDR31 UBA3 SOCS4 PMEL PCDH7 C2CD5 SEPTIN6 TRUB1 SEC61A2 PDZD4 HMX1 ZNF195 RAVER2 NEXMIF TOP2B ENTREP2 STK35 PIGT TMOD2 EPHA6 NSD2
CREB1 NABP1 TGFBR3 ZSCAN18 CWH43 ZNF770 IL17RD ARL8B ZNF362 RRAD CLDND1 MACIR ALDH5A1 AMIGO2 ADAMTS3 ACSM3 IL6ST ZMYM4 ATP2B1 ASXL2 CLDN10 TCAIM PER3 PDPK1 TMEM230
CHMP2B SIMC1 DHX36 SH3YL1 RNF2 EBF3 STK26 ASH1L CRTAC1 CLIC4 ITPRID2 HINT3 RCOR3 ZNF248 ESRRG SLC6A11 ONECUT2 AUTS2 MAP3K2 SMC6 FIGNL1 SUMF1 ELOVL2 ASPNAT MYLK
SCAF8 SH3RF1 CDH19 PKIA MATCAP2 WDR35 ZNF678 FBXO5 RALYL ZNF501 PCNP RPSA LYRM1 EPHA3 SETD2 CTSH LSM12 SLC44A1 PANK1 PREPL NAV2 PIK3R1 KPNA4 DCBLD2 HECTD2
ARFGEF3 SELENOW RBMXL1 MAT2A KCNQ2 TMCO1 PAN3 SMOC2 RIMKLB EMSY EPB41L2 CEP290 CNTNAP3 IFT80 NME7 VAMP1 ULK2 OXA1L NRP1 CHST15 TAPT1 TEX9 PPIL4 METTL3 FZD9
BEND7 TXLNB WRN APH1B GXYLT1 MAPKAPK2 EFNB2 CYP2E1 RCAN2 WDR48 LRRC7 CELSR3 SNX6 TLCD4 FZD7 ESRP1 DENND4C HADHA KNTC1 NBPF10 RGL3 TMTC3 NIPA1 NLGN1 APPL1
FAM81B CRTC3 XYLB NETO2 ONECUT1 CITED2 ANTXR1 VHL AMZ2 ASNS NAE1 TMEM231 CERS6 METTL16 ARHGAP9 GTF2H5 PGAP1 CD24 RAB39B GEMIN5 MAP3K20 FUT8 SEPTIN14 ASAH2 DNAJB4
PLCB1 METTL5 GTPBP10 ZIK1 SLC30A4 ZCRB1 CABLES2 TMEM181 DYNLT1 PCDHB14 CGGBP1 ADCY1 BRCA1 ZNF704 RPAP2 ABI2 PYGL HYAL2 DENND5B FAM20C EPHB2 GCSH QKI TCEA3 AIG1
GNG4 KLHL5 SYNE2 FSD1L ZNF629 NEK9 ZNF454 CCDC14 HACD3 DENND1B PCDHGA1 CEP152 ZFP90 MAPK1IP1L SDC1 LTBP1 RBPMS2 EPC2 NAB1 TMEFF2 DSTYK CAMKMT ERMAP PLXNC1 TOMM70
MTARC2 WDR54 CAPRIN2 NFE2L3 B4GALT6 C1R COPG2 CAPN7 ORC3 SLC23A1 EML4 MYNN EPHA7 PYGO1 DIS3L FOXO3 SNX10 THNSL1 ELOVL6 AIDA CCNH AJUBA CLOCK KCND3 ZC3H11A
CCNI XPR1 ZNF253 PRKD2 ZNF75A IPMK MOB1B STXBP5L NETO1 F8 ARV1 LIN7C PHTF2 HIBADH NDUFA10 KNDC1 ZNF619 SLFN5 NIPSNAP2 KCNMB3 ATIC LRPPRC NOTCH2NLB FTH1 GLT8D1
SKAP2 TOPBP1 SRR PRKRA GTF2H2 KAT14 PCYOX1L SLC1A1 ETAA1 ZNF496 TNKS NFU1 IL13RA1 PDGFC GTF2H2C KIAA1143 RGS5 KCTD3 GDE1 RFX3

Down-regulated or lower (1517):
AADAT, AARS2, ABAT, ABCA7, ABCC1, ABCC4, ABCF1, ABHD2, ABI1, ABL1, ACACA, ACADS, ACLY, ACOT2, ACOT9, ACOX1, ACOX2, ACP2, ACSL1, ACSL3, ACSS1, ACTR1A, ACTR1B, ADAM18, ADAM2,
ADAM7, ADAM9, ADAMTS1, ADARB1, ADD3, ADGRE5, ADGRG6, ADGRL1, ADH1C, ADI1, ADPRHL1, ADRA2A, AFF3, AFF4, AFG3L2, AGAP3, AGPAT3, AGRN, AHCYL1, AHNAK, AHR, AIFM1, AK3, AKAP8, AKR1A1,
AKT1, AKT2, ALDH16A1, ALDH1A3, ALDH4A1, ALG11, ALG2, ALG5, ALKBH3, ALPK3, ALS2CL, AMDHD2, AMOTL2, ANAPC2, ANKRD27, ANKRD29, ANKRD39, ANO7, ANXA5, AP1AR, AP1B1, AP1M1, AP1S1, AP2A1, AP5B1,
APMAP, APOBEC3F, APOL2, APOL3, APP, APRT, AQP3, ARF1, ARF6, ARFGAP1, ARFGAP2, ARFGAP3, ARG2, ARHGAP1, ARHGAP10, ARHGAP17, ARHGAP26, ARHGAP45, ARHGAP6, ARHGAP8, ARHGEF26, ARHGEF37, ARHGEF38, ARID5A, ARMC12,
ARMC6, ARMCX3, ARRDC1, ARSD, ARVCF, ASAH1, ASCC2, ASPHD1, ASRGL1, ATF5, ATG101, ATG13, ATG4A, ATG4D, ATG9A, ATMIN, ATOSA, ATP13A1, ATP1A4, ATP5MF-PTCD1, ATP6V0D1, ATP6V1E1, ATP8B1, AURKAIP1, AZGP1,
BAG2, BAIAP2, BAK1, BANK1, BBS4, BCAP29, BCAP31, BCCIP, BCL2L1, BCL2L12, BCL2L13, BCR, BDH1, BECN1, BHLHA15, BICD2, BIN1, BLTP2, BLVRB, BMPR2, BOP1, BORCS6, BRAT1, BRDT, BRMS1L,
BSG, BTBD6, BTG3, BYSL, C17orf107, C19orf25, C19orf53, C1orf116, C1orf122, C1RL, C6orf132, C6orf89, C8orf33, C9orf152, CA12, CAB39L, CACFD1, CACTIN, CADM1, CALU, CAMKK2, CAMSAP3, CAMTA2, CANT1, CAPN15,
CAPN2, CAPNS1, CAPZB, CARM1, CBR1, CBX6, CC2D2A, CCAR2, CCDC106, CCDC124, CCDC141, CCDC6, CCDC85C, CCDC86, CCND1, CCND3, CCNJ, CCNL2, CD2AP, CD2BP2, CD320, CD63, CDADC1, CDC34, CDC5L,
CDH26, CDIP1, CDK10, CDK2AP2, CDK8, CDPF1, CDYL2, CEBPD, CELSR1, CEMIP2, CENPN, CENPX, CERK, CERS4, CFAP298, CFAP97, CFDP1, CFLAR, CHAMP1, CHD7, CHDH, CHERP, CHMP1A, CHMP1B, CHMP4B,
CHRNA2, CIAO1, CIAO3, CIRBP, CISD3, CKB, CLCN3, CLDN12, CLDN8, CLEC11A, CLEC7A, CLIC1, CLN5, CLN8, CLU, CLUH, CNDP2, CNGB3, CNNM1, CNOT11, CNTN3, COA4, COASY, COG3, COG8,
COL4A5, COL4A6, COL6A1, COL6A2, COL9A3, COLGALT1, COLGALT2, COMT, COPB2, COPG1, COQ10B, COQ4, COQ5, COQ8B, CORO1B, COTL1, COX5B, COX6B1, CPLANE1, CPT1A, CRACR2B, CRB3, CREB3L4, CRIP2, CRYAB,
CRYBG1, CSAG1, CSGALNACT1, CSK, CSNK1D, CSNK1E, CSNK1G2, CSNK2B, CSTB, CT45A1, CTBP2, CTDP1, CTNNA1, CTSB, CTSO, CUL4A, CUL4B, CUL7, CXXC1, CYB561, CYB5A, CYB5D1, CYB5R2, CYB5R3, CYP2U1,
CYTH1, D2HGDH, DAPK3, DAXX, DBI, DBNDD1, DBT, DCAF5, DCAF6, DCTN2, DCTN5, DDA1, DDC, DDIT3, DDTL, DDX39B, DDX49, DEAF1, DEF6, DEF8, DEFB132, DENND1C, DEPDC1, DERL1, DGCR2,
DGCR8, DGKA, DGLUCY, DHCR24, DHCR7, DHRS2, DHRS3, DHRS7, DHX16, DIP2A, DNAH3, DNAH5, DNAH8, DNAJB9, DNAJC3, DNAJC30, DNASE1L1, DNASE2B, DNM2, DNPEP, DNPH1, DOCK3, DOHH, DOLK, DOT1L,
DPEP3, DPP3, DPP4, DPP9, DPYSL3, DSPP, DST, DTNA, DUS1L, DUS3L, DUSP3, DVL1, DYNC1H1, DYNLL2, DYRK1B, EBNA1BP2, ECI2, ECSIT, EEF2, EEF2K, EFCAB12, EGF, EGFL8, EHF, EIF2B5,
EIF2S1, EIF3B, EIF3D, EIF3I, EIF3J, EIF3K, EIF4A1, EIF4G2, EIF5AL1, EIF5B, ELF5, ELL, ELL2, ELMOD2, ELOF1, ELOVL5, ELOVL7, EMC6, EME2, EML3, ENDOD1, ENTPD6, ENTPD7, EPB41L4B, EPHX1,
EPHX2, EPN1, EPS15L1, EPS8L2, ERBB2, ERBB3, ERC2, ERGIC1, ERN1, ERRFI1, ERVK3-1, ERVMER34-1, ESCO1, ESS2, ETV7, F12, F13A1, F5, F8A2, F8A3, FAAP20, FADS2, FAM110B, FAM114A1, FAM120A,
FAM135A, FAM13A, FAM13C, FAM174B, FAM174C, FAM32A, FAM43A, FAM50B, FAM53C, FARSA, FASN, FAT1, FAU, FBL, FBXO31, FBXO7, FBXO8, FBXW5, FCGBP, FDFT1, FDX2, FECH, FEN1, FERMT1, FEV,
FGD4, FGFR3, FHDC1, FHIP1A, FKBP11, FKBP4, FKBP5, FLCN, FLG, FLOT2, FNDC3A, FRY, FSCN1, FSTL1, FXR2, FXYD3, FYCO1, FYRD1, FZD4, FZD5, FZR1, GADD45GIP1, GALC, GALNT15, GAMT,
GAPDH, GAREM1, GARRE1, GAS2L1, GATAD2A, GATB, GATD1, GATD3, GCAT, GCC1, GCN1, GCNT2, GET4, GFPT1, GFRAL, GGT1, GHR, GIPC1, GLIS2, GLMP, GLYATL1, GMPPA, GMPPB, GNA11, GNAQ,
GNB2, GNMT, GNPDA1, GOLGA3, GOLGA8G, GPER1, GPNMB, GPR158, GPRIN2, GPS1, GRAMD4, GRB2, GREB1, GRHL2, GRHL3, GRK1, GRTP1, GSR, GSTT1, GTF3A, GTPBP4, GTSE1, GUCD1, GUCY1A1, GUCY1B1,
H1-0, H1-2, H1-4, H1-5, H2AC11, H2AC25, H2AC4, H2AC6, H2AJ, H2AX, H2BC11, H2BC12, H2BC15, H2BC21, H2BC4, H2BC5, H3-3B, H3-7, H3C7, H4C15, HAGH, HAGHL, HARS1, HDGFL2, HDHD5,
HECTD3, HERC3, HERPUD1, HES4, HES6, HEXIM1, HID1, HIP1R, HLA-A, HLA-B, HLA-C, HLA-DMA, HLA-E, HLF, HMG20B, HMGB2, HMGCR, HMGXB3, HNRNPAB, HNRNPM, HOXB5, HOXB6, HOXB7, HOXC6, HPGD,
HPN, HPS6, HRAS, HSBP1L1, HSD17B4, HSD3B7, HSH2D, HSPA2, HSPH1, ID1, IDE, IDH1, IFI35, IFITM2, IGF1R, IL15, IL1R1, ILF3, ILRUN, IMP4, IMPDH1, INAVA, ING1, INPP4B, INPP5J,
IPO5, IQGAP1, IQGAP2, IRAK1, IRF3, IRF7, ISG15, ISOC2, ISYNA1, ITGA1, ITGA5, ITPKB, ITPRIPL2, ITSN1, IVD, JAG2, JMJD8, JOSD1, JPT1, JPT2, KANSL3, KATNAL1, KBTBD6, KCNMA1, KCNN2,
KCTD12, KCTD5, KDM4B, KEAP1, KHDC1, KIAA0513, KIAA0930, KIAA1671, KIF13B, KIF5C, KIFC1, KLB, KLF15, KLF16, KLF7, KLHDC3, KLHDC4, KLHL36, KLK2, KLKB1, KLRG2, KNSTRN, KPNA3, KRT18, KRT19,
KRT73, KRT8, KXD1, L3MBTL2, LAMA4, LAMC1, LATS2, LDAF1, LDHA, LDHB, LDLR, LENG8, LENG9, LETM1, LGMN, LIG4, LIMK2, LITAF, LLGL2, LMAN1, LMBR1, LMNB2, LNX2, LOC112694756, LONP1,
LONRF2, LPAR2, LPAR3, LPAR6, LPCAT1, LRATD2, LRBA, LRCH1, LRFN2, LRP12, LRPAP1, LRRC1, LRRC59, LRRC75B, LSM10, LSM14A, LSM4, LSM7, LSR, LTBP4, LUC7L, LUZP1, LYPLA2, MACROH2A1, MAF,
MAFB, MAGEA6, MALL, MALT1, MANBA, MAOA, MAP1B, MAP1LC3B, MAP1LC3B2, MAP1S, MAP2K2, MAP2K3, MAP2K6, MAP3K11, MAP3K6, MAP7D1, MAPK13, MAPK6, MAPK8IP2, MAPKAPK3, MARVELD1, MARVELD3, MAU2, MAZ, MB,
MBD1, MBNL2, MBOAT2, MBOAT7, MBTPS1, MCAT, MCCC1, MCCC2, MCM3AP, MCOLN1, MCRS1, MDK, MEA1, MEAK7, MED16, MEST, METAP1, METAP2, METTL2B, MEX3D, MFSD12, MGLL, MGST2, MIB1, MICA,
MICAL1, MICALL1, MICOS13, MICU2, MID1IP1, MIDEAS, MIDN, MINDY1, MIURF, MKNK2, MLEC, MLLT1, MLLT3, MLPH, MLXIP, MMP1, MMP24OS, MMS19, MNMIP1, MOB3A, MOCOS, MOCS1, MOGAT1, MOGAT2, MPG,
MPHOSPH9, MPP2, MPP3, MPST, MPZL3, MRM2, MRPL13, MRPL14, MRPL17, MRPL34, MRPL37, MRPL4, MRPL40, MRPL44, MRPL49, MRPL54, MRPL57, MRPS18A, MRPS18B, MRPS27, MRPS34, MRPS5, MRPS7, MRTFA, MSN,
MSRB1, MTA2, MTCH1, MTG1, MTMR3, MTMR9, MUSK, MVD, MYADM, MYBL2, MYCBP2, MYDGF, MYH15, MYL12A, MYL12B, MYL9, MYO1B, MYO5C, MYO6, MYO9B, NAA10, NAAA, NACC1, NACC2, NADK,
NANS, NAPG, NAPRT, NARS1, NAT14, NAT9, NAV3, NAXD, NBPF1, NCDN, NCLN, NDRG1, NDST1, NDUFA13, NDUFA3, NDUFA7, NDUFB9, NDUFC2, NDUFS8, NDUFV2, NDUFV3, NECTIN2, NECTIN4, NEDD4L, NEK3,
NF2, NFE2L1, NFKB1, NFKBIA, NFKBIB, NFKBIL1, NHERF1, NHERF2, NIBAN2, NIPAL3, NKX3-1, NLRP2, NOC2L, NOC4L, NOCT, NOL3, NOSIP, NOSTRIN, NOTCH3, NPC1, NPDC1, NPM1, NPNT, NPTXR, NR1H2,
NR2F6, NTMT1, NUDCD3, NUDT16L1, NUDT19, NUDT22, NUDT8, NUP188, NUP62, OAT, OAZ1, OAZ3, OBSL1, OGFOD3, OGFR, OR2B6, OR56A4, OR5B12, OSBP, OSBP2, OSBPL2, OSBPL3, OSBPL5, OSBPL8, OTUD6B,
OTULINL, OVGP1, OVOL1, PABIR1, PABPC4, PACSIN2, PAF1, PAK1IP1, PAK4, PARG, PARP10, PARP4, PARP8, PCYT2, PDCL3, PDE9A, PDHX, PDIA5, PDLIM5, PDXK, PDZD2, PDZK1IP1, PEG3, PEPD, PES1,
PEX10, PEX26, PEX6, PFDN6, PFKL, PFN1, PGAM5, PGC, PGM3, PGPEP1, PHF14, PHF3, PHF8, PHLDA2, PI4KA, PIEZO1, PIP5K1C, PISD, PITPNB, PITPNM1, PKN1, PLA2G4F, PLD2, PLEK2, PLEKHA6,
PLEKHB2, PLEKHG2, PLEKHG3, PLEKHJ1, PLIN3, PLK2, PLPP1, PLPP2, PLPP5, PLPP6, PLXNA1, PLXNB2, PLXNB3, PMEPA1, PNMA1, PNPLA6, POF1B, POFUT2, POLD1, POLD4, POLDIP3, POLGARF, POLR1D, POLR1G, POLR2E,
POLR2F, POLR2I, POLR3E, POLR3H, POLRMT, POP7, POTEF, POTEI, PPFIA3, PPFIBP1, PPFIBP2, PPIL2, PPM1E, PPM1H, PPM1L, PPP1CA, PPP1R10, PPP1R12C, PPP1R37, PPP2R1A, PPP2R5D, PPP6R1, PPP6R2, PQBP1, PRAG1,
PRDX2, PRG2, PRMT6, PROB1, PROM2, PROSER2, PRP4K, PRPF31, PRPS1L1, PRR14L, PRR15L, PRR5, PRRT1B, PRUNE2, PSD3, PSEN1, PSMC3, PSMC4, PSMD13, PSMD2, PSMD3, PSMD5, PSMD8, PSTPIP2, PTBP1,
PTGES2, PTK6, PTK7, PTOV1, PTPN1, PTPN11, PTPRM, PTPRS, PTRH2, PTTG1IP, PUSL1, PWP2, PXDN, PYDC1, PYGB, QARS1, QRICH2, QSOX1, QTRT1, R3HDM4, RAB1B, RAB20, RAB24, RAB26, RAB3B,
RAB3D, RAI1, RAMAC, RAMP1, RANBP10, RANBP3L, RANGAP1, RAPGEF3, RASSF3, RBBP8, RBFOX2, RBM19, RBM42, RBM47, RCAN1, RCBTB1, RCBTB2, RCC1L, RDH11, RDH12, RDH13, RECQL4, REEP2, RELCH, REPIN1,
REPS1, REPS2, REX1BD, REXO1, RFX1, RFX5, RGL2, RGS3, RHOC, RHOU, RHOV, RHPN2, RIC8A, RIPK4, RLN2, RNASE1, RNASEH2A, RNF10, RNF126, RNF138, RNF145, RNF185, RNF6, RPH3AL, RPL13A,
RPL18A, RPL27A, RPL6, RPL7L1, RPLP2, RPS15, RPS19BP1, RPS6KA3, RPS6KB2, RPS6KC1, RREB1, RRP1B, RRP7A, RRS1, RSL1D1, RTCA, RTCB, RTF1, RTL6, RTL8C, RUNDC1, RUNX2, RWDD2A, S100A10, S100A11,
S100A9, SACK1F, SAMD9, SAMM50, SAP18, SAP30BP, SAPCD2, SAR1B, SARS2, SBF1, SBNO2, SCAF1, SCAND1, SCARB1, SCARF2, SCNN1A, SCRIB, SDE2, SDF2L1, SDR9C7, SEC11C, SEC24B, SEC24D, SEC61A1, SELENOM,
SELENOO, SELENOP, SEMA3C, SEPTIN11, SERBP1, SERINC2, SERP1, SERPINB6, SETD7, SFTPA2, SFXN2, SFXN3, SFXN5, SGK3, SGSM1, SGSM3, SH2D4A, SH3GL1, SH3GLB1, SH3TC1, SHKBP1, SHROOM2, SHROOM3, SIDT2, SIRT2,
SKI, SKIC2, SLAIN1, SLC10A7, SLC12A7, SLC17A5, SLC19A1, SLC19A2, SLC22A23, SLC22A3, SLC25A1, SLC25A10, SLC25A11, SLC25A21, SLC25A25, SLC25A30, SLC25A34, SLC25A43, SLC27A4, SLC2A12, SLC35B2, SLC35C1, SLC35E1, SLC35F2, SLC37A1,
SLC38A1, SLC38A4, SLC39A3, SLC39A6, SLC39A7, SLC39A8, SLC44A2, SLC44A4, SLC45A3, SLC52A2, SLC66A2, SLC67A2, SLC6A4, SLC6A6, SLC7A5, SLC7A8, SLC9A2, SLC9D1, SLCO4A1, SMAD6, SMARCA5, SMARCB1, SMARCC1, SMARCD2, SMIM12,
SMIM13, SMIM14, SMOX, SNAP29, SNAPC2, SND1, SNN, SNRNP200, SNRNP48, SNRPA1, SNU13, SNUPN, SNX25, SNX8, SON, SORD, SOX4, SPART, SPATA13, SPATC1L, SPDEF, SPECC1L, SPG7, SPINT1, SPINT2,
SPIRE1, SPOUT1, SPPL2A, SPPL2B, SPRYD7, SPTBN2, SPTLC2, SQOR, SRP68, SRPK1, SRPK3, SRPRA, SRPRB, SSBP4, SSNA1, ST14, ST6GALNAC1, STAP2, STARD8, STAT3, STAT5A, STEAP1B, STK10, STK11, STK39,
STS, STX19, STX3, STX5, STXBP2, SUCLA2, SUFU, SUGP2, SUN2, SUOX, SUPT5H, SURF4, SURF6, SUSD5, SWAP70, SYBU, SYNGR2, SYNJ1, TAB3, TAC4, TAGLN2, TALDO1, TANGO2, TAOK2, TAOK3,
TAPBP, TARBP2, TASOR, TBC1D1, TBC1D16, TBC1D17, TBC1D24, TBC1D3I, TBC1D4, TBC1D9, TBCC, TBCD, TBKBP1, TBX15, TCAF1, TCF25, TCF7L1, TCTA, TDP2, TENM1, TES, TFAP2C, TFPT, TGM2, THAP7,
THBS1, THOP1, TIMM13, TIMM21, TIMM29, TJP1, TM7SF2, TM9SF2, TMA7, TMBIM1, TMC4, TMED1, TMED9, TMEM109, TMEM120B, TMEM127, TMEM129, TMEM131L, TMEM161A, TMEM164, TMEM184A, TMEM184B, TMEM184C, TMEM192, TMEM45B,
TMEM63B, TMEM87B, TMPRSS2, TMSB10, TMTC2, TNFAIP8, TNFRSF10B, TNFRSF14, TNK2, TNPO2, TNRC6B, TNS2, TOLLIP, TOM1, TOMM40, TOMM6, TOX4, TP53INP2, TPD52, TPD52L1, TPGS1, TPM1, TPM2, TPMT, TPRN,
TRABD, TRADD, TRAFD1, TRAPPC8, TRIM26, TRIM27, TRIM28, TRIM3, TRIM36, TRIM38, TRIM49D2, TRIM5, TRIM56, TRIP12, TRMT2A, TRMU, TRPC4AP, TRPM2, TRPM4, TRPM8, TRPT1, TRUB2, TSC22D3, TSEN34, TSPAN15,
TSPAN4, TSPO, TSR1, TTC38, TTC39A, TTLL12, TTR, TTYH1, TUBA1C, TUBGCP6, TWNK, TXLNA, TXN2, TXNDC5, TXNDC9, TXNL4A, TXNRD2, UAP1, UBA52, UBC, UBE2E1, UBE2G2, UBE2J2, UBE2L3, UBE2M,
UBE2Z, UBXN6, UFD1, UFM1, UGT8, ULK3, UNC5A, UPF1, UQCR11, UQCRFS1, URB1, URI1, USB1, USO1, USP22, USP32, USP9X, USP9Y, UTY, VARS1, VASN, VASP, VAT1, VCP, VEZT,
VMP1, VPS18, VPS37B, VPS4A, VPS4B, VPS51, VPS72, VRK3, VWA8, VWF, WASF2, WDR18, WDR46, WDR55, WDR62, WDR7, WHAMM, WIPI1, WWTR1, XPNPEP1, XRCC6, YAP1, YARS2, YDJC, YIF1B,
YIPF1, YIPF2, YIPF3, YWHAG, YWHAH, YY1, ZBED4, ZBTB1, ZBTB10, ZBTB16, ZC3H12A, ZC3H7B, ZCCHC14, ZCCHC2, ZDHHC20, ZDHHC5, ZDHHC7, ZFAND3, ZFHX4, ZFP36L1, ZFTRAF1, ZFYVE21, ZMIZ2, ZNF24, ZNF274,
ZNF276, ZNF324B, ZNF426, ZNF446, ZNF480, ZNF511, ZNF532, ZNF544, ZNF552, ZNF587, ZNF587B, ZNF608, ZNF622, ZNF697, ZNF76, ZNF778, ZNHIT2
